# BRD-K53328210_JW55_A549_24_h_1.11_um

Organism: Homo sapiens
Source: Harmonizome dataset LINCS L1000 CMAP Signatures of Differentially Expressed Genes for Small Molecules
Set type: small molecule perturbation
Association: gene-small molecule associations by differential expression of gene following small molecule perturbation
Measurement: gene expression by L1000 assay

Increased expression (6):
- CA12 (carbonic anhydrase 12)
- CDH1 (cadherin 1)
- FAM13A (family with sequence similarity 13 member A)
- LXN (latexin)
- SRGN (serglycin)
- TFRC (transferrin receptor)

Decreased expression (2):
MARCKS ANXA3
